Organism: Homo sapiens
Source: Harmonizome dataset LINCS L1000 CMAP Chemical Perturbation Consensus Signatures
Set type: small molecule perturbation
Association: gene-small molecule associations by differential expression of gene following small molecule perturbation
Measurement: gene expression by L1000 assay

Increased expression (203):
ANKS1A MAPK9 DUSP6 PCDH17 AVL9 MCM2 SPRY1 ERC1 HADHB MCAM RAB7A SOX17 HNRNPA3 HELZ LONP2 ETV5 DYNC1LI2 CEP170 RNF4 CLIP1 RNF44 HGF TRIO CD46 ZNF217
PTH2R BTN2A1 GNG12 SMC3 USP10 SLC25A24 WDR45B SEC14L1 NUP153 IFNA6 RAP1A STK17A SCAF8 IL11 CHD9 KCNH6 FOXF1 STX18 DCHS2 GPR20 NLRP1 MCFD2 ZNF154 COL6A1 RCBTB1
REV1 SPRY4 OGFOD1 GDF10 EIF3M ITGA4 LIMA1 RPAP3 KIAA0040 ACVR1 WWC3 PIK3CA DDX5 DLG1 SF3B1 JUN NABP1 PTPRC KCNJ2 HIPK1 ZNF12 VPS13C PRUNE2 SPRY2 HIBCH
EHD3 LIMS3 PRKAR1A LIMS1 COQ9 EIF4A2 YTHDC2 SLFN12 SKIC3 HEY2 MED13 BICD2 OPA1 RND3 NAA15 PGS1 FBXL5 NAA40 DUSP5 HTATSF1 DUSP14 WDR59 SERPINB1 ATR TEAD3
SPG7 KRT1 ZFP36 ATXN2 FBXW4P1 PCMTD2 TSC22D2 SRPK1 SFSWAP MFN1 TMEM120B MECP2 RASA2 DDR2 MED1 FTSJ1 APPBP2 NOLC1 PGRMC1 ADAMTS1 TUT4 ANO1 MAGEF1 PIK3R4 GNL2
ADGRF5 ADGRL2 TASOR2 FADD JMJD1C HOXB6 TFPI ETV1 SNX1 STX6 TCERG1 ENAH RBM8A PDS5A AHCYL1 CFI TMEM131 S100A6 ARL5A BRD7 PSG9 ARHGEF40 IL3 FGF9 SPTLC1
CCND1 PPFIA1 KIF5B PLAT TBCB GNAQ LPP SECISBP2 SPG11 CREB5 MRAP DOK5 PUM1 DCTN6 COQ10B YEATS2 TMEM204 PAFAH1B1 FN3KRP ADGRA2 MEAF6 HNRNPK IGFBP5 IGF2R ARFGEF1
GUCY1A2 SCARF1 MBTPS1 ARFGEF2 SEM1 MMP27 SERPINB9 PDE1C NME7 MECOM CP ATP5PB FNBP4 TOX GIMAP6 CNIH3 YES1 C2CD3 KLK7 GEM TP53BP2 TTC28 PTGER4 CTSK FAM131A
CCNJL NIPSNAP3B CSN2

Decreased expression (317):
PYCR1, FAM53B, NCAPH2, PTCRA, P2RX2, PKMYT1, AGPAT3, SSNA1, CLIC3, MBD3, DOLPP1, BMP8A, CENPA, GPC1, GPX4, SLC2A8, FURIN, SCAMP2, YIPF2, RXRA, GCHFR, RECQL4, SIGLEC5, TXN2, PLK1,
MNX1, MAP3K10, DRG2, FZR1, USP5, RNASEL, ILK, ABCB8, ADAP1, EMC9, MTG1, DEDD, CDCA3, FBRS, PFKL, CALM3, HGH1, RIBC2, ZFPL1, RPS9, LRP3, ABHD8, RANGAP1, NADK, SLC1A5,
NSMF, ALG12, MKI67, TMED3, ALS2CL, MYBL2, SZRD1, GPR137, CCDC85B, GFUS, LRRC75B, VRK3, ELP5, RHBDD3, RWDD2B, TECR, CENPM, NDC1, CCT7, KPTN, GPAA1, XRCC3, ZBTB48, GMDS, CHPF,
PTGES2, JTB, UGGT1, DXO, SH3GLB2, UQCRC1, GCAT, SBF1, TBC1D22A, GRIK5, CDT1, RABL6, PLD3, MGAT1, DTX3, CLPB, COPE, SPR, CASZ1, SIDT1, ARPC4, NKX2-8, OAZ2, RFX2, IRF2BP1,
SOX21, CENPO, CCDC88C, ACTMAP, AMBN, TRABD, POLDIP2, CNN2, IDUA, CACFD1, ADRA1B, POLDIP3, WDR25, DPM2, CD177, SNAPC2, SEMA6C, PAK4, INTS5, SNX11, LMF2, ZDHHC4, PGD, PLA2G10, SIL1,
CLPTM1, GPR135, TSPAN4, GMPPA, POLR2D, WDR41, TRIM25, WNT4, PPP2R1A, ZBTB7B, CTSD, PYY, ZFP36L1, TREM1, NRGN, THOP1, MED9, ASMT, PTOV1, SDF4, GNG4, OGFR, MTMR12, PCYT2, HNF1A,
DRG1, CTPS2, PARP16, CXXC1, MPST, CA5BP1, PLEKHM2, IBSP, GLUL, BBLN, PLPPR2, FGFR3, TRIM15, SLC5A2, AP2S1, ITPK1, PITX3, APH1B, ATAD3A, MAZ, WDR62, EIF4EBP1, MCAT, TAF6, BCL7C,
TAOK2, POLR2F, ANGPT4, SMPD2, MOSPD3, INTS1, KRI1, B3GNT4, C1orf159, GSTM1, RNPEPL1, FNDC4, OSGIN1, GNAI2, MAP2K2, ZFTRAF1, CREB3, SGSM3, GRK2, RHOG, TTLL12, KLHDC3, PMS2P5, MYL1, RPL10L,
MYT1L, MST1R, IP6K1, AURKAIP1, E2F1, CIB2, CCNF, DNAJC4, CCL25, CSK, ANAPC2, YJU2, FGF6, ONECUT1, FNTB, FKBP8, THOC5, SGF29, SETMAR, PRKCSH, PPDPF, DGAT1, SLC3A2, GNB2, VILL,
EPN1, SYT5, THAP3, S100P, H1-10, PRKCZ, INF2, SGTA, BSG, CRLF1, RHOD, UCP3, FPGS, POLR2L, DCAF11, CARS1, SLC19A1, PRELP, ADGRE1, BCL2L11, TGM5, NFKBIB, HTR1D, HTR6, UBE2S,
SACK1E, ECEL1, NPAS1, NKX2-5, HP1BP3, ARFRP1, PIMREG, NPDC1, PLA2G6, HOXB13, GPR32, STK11, IRF5, ERCC2, HDHD3, KREMEN2, HEXA, FOXRED2, HACL2, S100A5, PDE8B, GSTM2, ERI3, CHMP4A, PAX9,
GIT1, MAN1B1, SLC25A6, RCC1, PPP2R2D, RABGAP1L, RAPGEFL1, TMEM214, XRCC6, KCNQ3, VAPB, GPI, RNF123, NUDT1, RPS6KB2, RGS6, PIP5K1A, IFI30, ATP2B3, MVD, ZNF771, GRINA, RAB3IL1, NELFB, AP4M1,
TMEM45A, FUT6, SERF2, ZMAT5, BSPRY, BTD, LTF, NCAPH, TUBGCP2, SNN, MTARC1, SKA1, RRP7A, CHAF1B, SLC25A28, HIRIP3, AKAP3

Gene list: BRD-A08363225
